Gene set: SA-1939915
Species: Homo sapiens
Database: Enrichr library LINCS L1000 Chem Pert Consensus Sigs
Set type: genes differentially expressed after treatment with a drug or compound
Resource: https://maayanlab.cloud/sigcom-lincs/#/Download

Up-regulated or higher (248):
ABCC3, ABCG2, ABHD3, ABI1, ACTR6, ADGRG6, ADI1, AKR1B10, ALDH2, ANPEP, ANXA4, APOBEC3B, APOBEC3G, ARMCX1, ASCL1, ASXL2, AXL, B4GAT1, BEX1, BMP7, BOLA1, C5, CA2, CALML5, CASP10,
CBR3, CCK, CD40, CD48, CD52, CD86, CDC25B, CENPU, CLEC10A, CLEC4A, CLMN, CLTB, COPS2, CP, CRABP1, CRYAB, CSTA, CTAG2, CTNND1, CTSE, CTSS, CXCL8, CYP1B1, DCUN1D4, DNMT1,
DUOX2, DYRK4, EAPP, EFNA3, EFNB3, EIF3G, EIF3M, EMP1, EMP3, EPN2, ETV5, EVI2A, F12, F2RL1, FABP6, FABP7, FAIM2, FAM216A, FGL1, FHIT, FIS1, FMO3, FMO5, FXYD2, FXYD5,
GABRP, GALNT6, GAMT, GCA, GCNT3, GJA4, GLIPR1, GMCL1, GMPR2, GNG7, GNPTAB, GPX3, GRAMD1C, GRB14, GSDME, GSTO1, GTPBP8, HHEX, HLA-DOB, HMGA1, HPGD, HSD17B11, HSPA14, ICAM2, IDH2,
IGFBP1, IGSF6, IL1R2, IL27RA, ISG20, JCHAIN, JOSD1, KAZN, KCNF1, KCNJ16, KCTD14, KDELR3, KIT, KLHDC2, KMO, KRCC1, KRT15, KRT19, KRT5, KYNU, LGALS2, LGALS3, LGMN, LPAR6, LPXN,
LTA4H, LTF, LXN, LY86, LYZ, MAD2L1, MAMLD1, MAOA, MAOB, MDK, METRN, MIA, MRAS, MRPL23, MT1E, MT1F, MT1H, MT1HL1, MT1M, MT1X, MT2A, MT3, MUC4, MUC5AC, MYBPC1,
MYOF, MZT2A, NIP7, NME7, NQO1, NRGN, NUCKS1, OGFRL1, OPN3, ORM1, P4HA2, PADI2, PCSK1N, PDE4B, PDZK1, PHLDA2, PIP, PLA2G15, PLAC8, PLCB1, PLLP, PNMA2, POLG2, PON3, POSTN,
PPP2R3A, PRKACB, PXDC1, PYCARD, RAMP1, RBKS, RBM3, RGCC, RGS10, RHOC, RIOK3, RNASET2, ROPN1B, RPIA, RPL36AL, RYR1, S100A7, S100A8, S100A9, SAA4, SAP30, SEC24B, SERPINB1, SERPINB9, SFXN1,
SHC1, SIRPA, SLC1A1, SLC25A24, SMAGP, SNAP25, SOX10, SP100, SPA17, SPINT2, ST3GAL6, STK17A, STUB1, SUSD4, TAOK3, TASP1, TBC1D9B, TF, TFF1, TFF2, TFPI, TFRC, TGFA, TIMM9, TM4SF4,
TM7SF3, TMEM123, TMEM45A, TMT1A, TNFAIP8, TNFRSF21, TNFSF10, TOR4A, TRAF3IP2, TRIOBP, TRIP6, TSNAX, TSPYL5, TXNDC9, TYROBP, VAMP8, VNN1, VTCN1, WASHC4, WFDC2, WSB1, XYLT1, ZNF277

Down-regulated or lower (244):
ABCA8, ACKR3, ACTB, ADD1, ADGRL2, ADIRF, AGR2, AGTR1, AMIGO2, ANK2, ANTXR1, ARHGEF12, ARHGEF7, ASNS, ATMIN, ATP6AP1, ATP9A, AUTS2, AVIL, BASP1, BCAM, BCAP31, BMPR1A, BSG, BUD23,
C7, CADM1, CALD1, CCNL2, CD320, CDA, CDK4, CGA, CHAC1, CHD7, CHGB, CHL1, CLC, CLU, CNR1, COL10A1, COL11A1, COL5A2, COL6A1, COMP, CPB1, CPM, CSRP2, CTH, CXADR,
CXCL1, CXCL3, DAAM1, DACH1, DACT1, DCLK1, DCN, DDIT3, DDR2, DDX17, DEPTOR, DLK1, DNAJC12, DPYSL3, EFEMP1, EPHA3, F3, FBLN1, FGFR3, FHOD3, FILIP1L, FLRT3, FOXF1, FOXO1, FSTL1,
FZD3, GABRE, GALNT2, GANAB, GAPDH, GAS1, GAS2, GDF15, GJA1, GLUD1, GLUD2, GNAI1, GNAS, GOLIM4, GOLM1, GOT2, GPC1, GPM6A, GPM6B, GREM1, GSE1, HEY1, HMG20B, HNRNPA2B1, HNRNPL,
HS3ST3A1, HSPA5, ICAM1, ID1, ID4, IFI27, IFI44L, IFI6, IFITM1, IGFBP2, IGFBP5, INSM1, ITM2A, JAM3, KCNE4, KCNK3, KLF7, KLK10, KLK6, L1TD1, LAMB1, LAMC1, LAMP1, LAPTM4B, LEF1,
LGALS3BP, LGR5, LHFPL6, LIMCH1, LIN28A, LIPG, LRRC15, LUM, MAF, MAN1C1, MAN2A1, MAP7, MEIS2, MEX3C, MID1, MIOS, MKNK2, MPDZ, MPPED2, MRPS16, MSX1, MX1, MXRA5, MYO1D, NCALD,
NEDD9, NEFH, NEU1, NID1, NNMT, NONO, NPIPA1, NPY, NR2F1, NRCAM, OGT, OS9, PARP2, PBX1, PCK1, PDE2A, PDGFD, PDGFRA, PGAM1, PGK1, PIEZO2, PIGG, PKIA, PLAAT3, PLAT,
PLAU, PLPP1, PLS3, POPDC3, PPM1H, PPP2R1B, PRDX2, PROSER1, PSAT1, PTCH1, PTPN13, RBPMS, RGS16, RHOBTB3, RND3, ROBO1, RPN2, SCD, SCGB2A1, SCUBE2, SELE, SEMA3A, SEMA3C, SEMA5A, SERPING1,
SETBP1, SFRP4, SIRT1, SLC39A6, SLIT2, SMAD7, SMARCA1, SNX7, SOX9, SPOCK1, SRPX, SRPX2, ST6GALNAC5, STC2, STT3A, TATDN2, TBX3, TCIM, TENM3, TFF3, THBS1, THBS2, THBS4, TIMP3, TKTL1,
TLR4, TOX3, TPD52, TREM1, TSC22D2, TSFM, TSPAN6, UBA1, VCAM1, VCL, VEZF1, VIM, VWA8, WLS, WWTR1, ZNF304, ZNF532, ZNF586, ZNF587
